Gene list: Locuses With Increased DNA Methylation In Midbrain Of HD Vs Control GSE72778
Species: Homo sapiens
Database: Enrichr library HDSigDB Human 2021
Study: GSE72778
Set type: gene signatures collected for Huntington's disease research
Resource: https://www.hdinhd.org/

Genes (42):
- ZNF117 (zinc finger protein 117)
- LHPP (phospholysine phosphohistidine inorganic pyrophosphate phosphatase)
- ZNF716 (zinc finger protein 716)
- ZNF728 (zinc finger protein 728)
- NF1 (neurofibromin 1)
- POLQ (DNA polymerase theta)
- AFG3L2 (AFG3 like matrix AAA peptidase subunit 2)
- TMC5 (transmembrane channel like 5)
- GRHL2 (grainyhead like transcription factor 2)
- ZNF726 (zinc finger protein 726)
- SSB (small RNA binding exonuclease protection factor La)
- IRX1 (iroquois homeobox 1)
- ZNF490 (zinc finger protein 490)
- ZNF90 (zinc finger protein 90)
- JRK (Jrk helix-turn-helix protein)
- ZNF493 (zinc finger protein 493)
- ZNF708 (zinc finger protein 708)
- COL9A1 (collagen type IX alpha 1 chain)
- TMEM165 (transmembrane protein 165)
- RNF215 (ring finger protein 215)
- NKD2 (NKD inhibitor of Wnt signaling pathway 2)
- ATP10A (ATPase phospholipid transporting 10A (putative))
- ZNF732 (zinc finger protein 732)
- XK (X-linked Kx blood group antigen, Kell and VPS13A binding protein)
- ZNF718 (zinc finger protein 718)
- DYRK4 (dual specificity tyrosine phosphorylation regulated kinase 4)
- PAX5 (paired box 5)
- SYNGAP1 (synaptic Ras GTPase activating protein 1)
- GON4L (gon-4 like)
- ROCK2 (Rho associated coiled-coil containing protein kinase 2)
- ZIC1 (Zic family zinc finger 1)
- ADGRD1 (adhesion G protein-coupled receptor D1)
- MYO16 (myosin XVI)
- ZNF600 (zinc finger protein 600)
- RYR1 (ryanodine receptor 1)
- CCR6 (C-C motif chemokine receptor 6)
- CHKB (choline kinase beta)
- SH3BP4 (SH3 domain binding protein 4)
- YY1AP1 (YY1 associated protein 1)
- COL5A3 (collagen type V alpha 3 chain)
- TBXT (T-box transcription factor T)
- ZNF595 (zinc finger protein 595)
